Set: BB-04-KA05_10uM
Species: Homo sapiens
Database: Harmonizome dataset NIBR DRUG-seq U2OS MoA Box Gene Expression Profiles
Description: Dose=10uM, N-[4-[3,5-bis(trifluoromethyl)pyrazol-1-yl]phenyl]-3,5-dimethyl-1,2-oxazole-4-carboxamide, IL-5 Production Inhibitors;IL-4 Production Inhibitors;IL-2 Production Inhibitors targeting IL2, IL4, IL5 (Novartis, 2740686)
Link: https://pubchem.ncbi.nlm.nih.gov/compound/2740686
Set type: drug perturbation
Association: gene-drug perturbation associations by differential expression of gene following drug perturbation
Measurement: gene expression by RNA-seq

Increased expression (11):
TKTL1 PPIH SEC14L5 RPS16 OAZ1 MYL2 RPS18 FKBP1A TMSB10 VPS4A GAPDH

Decreased expression (2):
- RAPGEF2 (Rap guanine nucleotide exchange factor 2)
- TBC1D2 (TBC1 domain family member 2)
